Organism: Homo sapiens
Source: Enrichr library LINCS L1000 Chem Pert
Set type: genes differentially expressed after treatment with a drug or compound
Resource: https://clue.io/

Up-regulated or higher (41):
- HOMER2 (homer scaffold protein 2)
- BIRC2 (baculoviral IAP repeat containing 2)
- LAP3 (leucine aminopeptidase 3)
- ADH5 (alcohol dehydrogenase 5 (class III), chi polypeptide)
- EIF4B (eukaryotic translation initiation factor 4B)
- CELA2B (chymotrypsin like elastase 2B)
- C11orf71 (chromosome 11 open reading frame 71)
- ASGR2 (asialoglycoprotein receptor 2)
- BCR (BCR activator of RhoGEF and GTPase)
- BCL10 (BCL10 immune signaling adaptor)
- PTK2B (protein tyrosine kinase 2 beta)
- AAK1 (AP2 associated kinase 1)
- ZNF586 (zinc finger protein 586)
- ALDH6A1 (aldehyde dehydrogenase 6 family member A1)
- BCL2 (BCL2 apoptosis regulator)
- DNTTIP2 (deoxynucleotidyltransferase terminal interacting protein 2)
- CTRB2 (chymotrypsinogen B2)
- FAIM (Fas apoptotic inhibitory molecule)
- NOTCH1 (notch receptor 1)
- MELK (maternal embryonic leucine zipper kinase)
- DEPDC1 (DEP domain containing 1)
- COPZ2 (coat protein complex I subunit zeta 2)
- CLDN7 (claudin 7)
- ARL2BP (ARF like GTPase 2 binding protein)
- NREP (neuronal regeneration related protein)
- GRAMD1C (GRAM domain containing 1C)
- IGHM (immunoglobulin heavy constant mu)
- ATP2A3 (ATPase sarcoplasmic/endoplasmic reticulum Ca2+ transporting 3)
- JPT2 (Jupiter microtubule associated homolog 2)
- GRN (granulin precursor)
- ZC3H7B (zinc finger CCCH-type containing 7B)
- BSPRY (B-box and SPRY domain containing)
- ADCY2 (adenylate cyclase 2)
- ARL4C (ARF like GTPase 4C)
- HSPH1 (heat shock protein family H (Hsp110) member 1)
- HDAC6 (histone deacetylase 6)
- CPSF7 (cleavage and polyadenylation specific factor 7)
- GADD45B (growth arrest and DNA damage inducible beta)
- AASS (aminoadipate-semialdehyde synthase)
- BIRC3 (baculoviral IAP repeat containing 3)
- TLCD3A (TLC domain containing 3A)

Down-regulated or lower (43):
- COPZ1 (coat protein complex I subunit zeta 1)
- DTX2 (deltex E3 ubiquitin ligase 2)
- AKR1A1 (aldo-keto reductase family 1 member A1)
- CLEC1B (C-type lectin domain family 1 member B)
- IL5RA (interleukin 5 receptor subunit alpha)
- KLHL26 (kelch like family member 26)
- ALOX5AP (arachidonate 5-lipoxygenase activating protein)
- AOX1 (aldehyde oxidase 1)
- PROM1 (prominin 1)
- SOX11 (SRY-box transcription factor 11)
- CPOX (coproporphyrinogen oxidase)
- CXCR5 (C-X-C motif chemokine receptor 5)
- ALDOA (aldolase, fructose-bisphosphate A)
- AKAP13 (A-kinase anchoring protein 13)
- ITPR1 (inositol 1,4,5-trisphosphate receptor type 1)
- PPIA (peptidylprolyl isomerase A)
- CEND1 (cell cycle exit and neuronal differentiation 1)
- MAPKBP1 (mitogen-activated protein kinase binding protein 1)
- FBXO24 (F-box protein 24)
- PSG1 (pregnancy specific beta-1-glycoprotein 1)
- NALF2 (NALCN channel auxiliary factor 2)
- LSM14A (LSM14A mRNA processing body assembly factor)
- TANC2 (tetratricopeptide repeat, ankyrin repeat and coiled-coil containing 2)
- PPP2R3C (protein phosphatase 2 regulatory subunit B''gamma)
- ALDH7A1 (aldehyde dehydrogenase 7 family member A1)
- RREB1 (ras responsive element binding protein 1)
- ALDH9A1 (aldehyde dehydrogenase 9 family member A1)
- REEP4 (receptor accessory protein 4)
- PGAM1 (phosphoglycerate mutase 1)
- TMEM106C (transmembrane protein 106C)
- TALDO1 (transaldolase 1)
- GMDS (GDP-mannose 4,6-dehydratase)
- AKIRIN2-AS1
- INTS9 (integrator complex subunit 9)
- ITCH (itchy E3 ubiquitin protein ligase)
- HAVCR1 (hepatitis A virus cellular receptor 1)
- DTNA (dystrobrevin alpha)
- ACAA2 (acetyl-CoA acyltransferase 2)
- KLF9 (KLF transcription factor 9)
- SULT1E1 (sulfotransferase family 1E member 1)
- YRDC (yrdC N6-threonylcarbamoyltransferase domain containing)
- PPFIBP2 (PPFIB scaffold protein 2)
- H2BC8 (H2B clustered histone 8)

Gene set: CPC006 RMUGS 6H-tl hras26 brd-k01877528-10.0
